Gene list: SNX2
Species: Homo sapiens
Database: Harmonizome dataset CM4AI KOLF21J CRISPRi Gene Perturbation Atlas
Description: sorting nexin 2. This gene belongs to the sorting nexin family whose members contain the phosphoinositide-binding phox (PX) domain. The encoded protein is a component of the retromer complex which plays a role in protein sorting in the endocytic pathway. This protein may form oligomeric complexes with other family members. Alternate splicing results in multiple transcript variants of this gene. Pseudogenes associated with this gene are located on chromosomes 1 and 7. [provided by RefSeq, May 2013] (NCBI Entrez Gene Database, 6643)
Set type: gene perturbation
Association: gene-gene perturbation associations by differential expression of gene A following perturbation of gene B
Measurement: gene expression by RNA-seq

Increased expression (277):
ATP13A5, HCRTR1, FABP1, GLUD2, ADAMTS15, TMEM151A, UNC13C, HYAL4, KCNJ1, LYVE1, APOA2, CEP295NL, FNDC7, KLRK1, CDH9, OR2A5, ISM2, RAET1G, NRN1, KLHL34, WEE2, LOX, SIX6, LRRD1, HTR6,
MAP3K7CL, SLC5A7, SHCBP1L, ALYREF, PRDM12, LGALS4, SP6, CDR2, LDHC, GAD2, PCDHGA11, BTBD16, PRSS22, RHOJ, NFE2, ABRA, ADH6, OXT, TRIM74, TRPV5, RAPSN, CA7, SFTPB, ABCG5, F7,
KCNE2, CD69, WNT8B, RFX6, OR51T1, ANKRD30B, THSD8, CCN5, LBHD2, DEFB108B, ERVW-1, GBP3, ROPN1L, SCEL, ZNF225, STX11, TMPRSS6, IQCF1, TSPAN8, ANKRD40CL, PCARE, LITAFD, ZNF606-AS1, IRF2-DT, H3-7,
LY6L, CPHXL, CFAP299, DNAAF6, NFILZ, H2BW1, DEUP1, CFAP97D1, TSPAN1, OR52E6, TLR8, TACSTD2, SCRT1, LOC124901872, CBLN3, ANXA13, CYP2F1, ITK, DMP1, POMC, PCDHA7, COX7A1, MYH13, PDE1B, DYNLRB2,
ABCA9, CSAG2, PRG4, MPPED1, C7orf57, TACR2, EXOC3L4, C1QTNF1, TBX3, HSPB6, SLC45A2, LIPC, CLEC2B, F2RL3, SERPIND1, ITGB3, CFAP61, KLK5, ERMN, P2RX6, PPP1R14C, PAPOLB, KIF4B, ARL13A, PPEF2,
ADGRF5, MAEL, FCRLB, HTR1B, C9orf57, C2orf66, RUFY4, TSNAXIP1, MRLN, ENTPD8, FAM222A, BPIFB4, APOC2, KCNF1, NPFFR1, WFDC1, CALHM3, PCDHGA1, MAMDC4, SLC13A5, EFCAB9, CCDC184, TMEM139, GPR12, EHF,
TNR, DQX1, POTEI, FOXS1, ESPNL, ADRA1B, TEX36, TMPRSS13, EIF3CL, SERPINB2, PSMA8, C10orf90, SLX1A, MOS, ANXA8, LPO, SRD5A1, ZNF648, TM4SF19, CASQ2, ARMCX6, PCDHAC1, RAB7B, PADI4, SH2D1A,
GPR68, AGAP2, WFDC10A, GH2, LAMP3, SLC17A8, SLC38A8, SLC38A3, BCL2L15, DNAJC28, DKK2, ABCB1, BTBD19, NDUFB1, TNFRSF1A, FLI1, ANKRD29, DCP1A, H3-3A, TTF1, ZNF622, LACTB2, CENPP, ACTR1A, ESR2,
PCOLCE, LTBP3, CNKSR1, SFMBT1, RAC2, MAPK7, MCUB, SNN, POLR3K, CERCAM, S1PR1, MINAR2, NR1I3, TUBA3D, EPN3, ACADL, C17orf100, GCOM1, CALR3, USP4, AFG3L2, ZNF331, SERPINE2, ACOX1, HERPUD2,
CRYGN, FAM219B, LOC112694756, MED8, STYXL2, IPO9, TM9SF2, SLC25A43, NIPA1, TUBG1, DOCK7, TERF2IP, RHOQ, ANKMY2, EPB41L3, PIH1D2, PNMT, CDH22, ACOX3, PDZD11, GATAD1, CALCB, WARS2, MYCBPAP, SLC41A3,
PDZRN3, OSCP1, ADARB1, CES2, GOLGA5, EIF5, RNF212B, EPS15, PMP22, TGFBR3L, ACAA2, DDX10, ANGPT4, NREP, SCART1, ISG20L2, FCF1, RFC4, MVK, PSMC3IP, OST4, GNG5, SAR1A, CNOT1, POLG,
SELENOM, NEIL3

Decreased expression (122):
HS6ST3 IGFBP3 CTSO SEMA6D DYNLT3 ZNF284 H4C11 PCDHB16 SEC24A JMJD4 PTRHD1 ERN2 LAMC2 TRIM17 TBX15 CD1D DUSP15 ITPKA CNDP1 DLX4 MROH6 MOGAT3 RGPD1 LRRC10B TRIM73
B3GNT8 LRRC56 HEATR9 FMO2 KLK7 SLCO2B1 LGALS7B FAM178B DEFB131B LIF RAD9B SIDT1 MLIP RTBDN HPCAL4 ACTL8 DDX47 FAM209A MSRB2 TMEM135 KPTN KRABD5 PHF21A SLC35C1 GREB1L
STON1 SPN MYO1H GPR155 RNF157 UBE2J1 PFKP ZNF385C RGS14 COL12A1 SIRT5 TRIM13 PRPF31 CUEDC1 IER3 CPXM1 DSCAML1 ERCC1 MAGI1 EPB41L2 NDST3 PRKAA1 PGD NOPCHAP1 GPM6A
RAPGEF2 UBE2E1 P3H2 PRIM2 PUDP NSG1 FAM194C SETBP1 SLC20A1 PPL SRSF9 RTN4R TUSC1 GPR135 PITPNC1 RCAN2 METTL15 ZNF853 LPAR3 DGKI NFE2L2 CYP2S1 METTL24 SPPL3 LYAR
HTR7 SHARPIN HACD3 CREB3L2 SYNPR HCN1 RANBP2 AIDA JHY IFIH1 SLC8A3 ZNF628 TIMM9 NSMCE4A ZNF606 HINFP RSPO2 SLC1A5 H2AZ2 POLR3C SERF2 TRIM54
